Iobenguane
Homo sapiens, Enrichr library LINCS L1000 Chem Pert Consensus Sigs

Set type: genes differentially expressed after treatment with a drug or compound
Resource: https://maayanlab.cloud/sigcom-lincs/#/Download

Up-regulated or higher (249):
NT5DC2 PODXL SLC38A1 GGH GRIA2 CDH18 MYL12B TPM4 THBS1 VAPA RASA1 PHACTR2 GIPC1 RCAN1 TUBB6 HMGB1 TTC39A TMEM158 GTF2I PLS3 RUBCNL VAV3 COL8A1 TLN1 SLC16A1
ROCK2 TRIP6 EPB41L4B FGG ATP6V1D PSAT1 PHACTR1 PAFAH1B1 TLR4 MALL SAMD9 SPRY1 RRBP1 DUSP2 MCOLN1 NAPA NR2F1 ELP1 KRT5 CAVIN2 ZDHHC6 FABP5 DKK4 CD58 CLIC3
ZFP36L1 HOXB7 CHD7 RERE EMX2 APBB2 RAB2A ID1 SELENOP TRIM22 SLC27A2 ARHGEF3 ACP6 TAX1BP3 AGRN PLPP1 RRS1 RPE NDC80 VAMP5 PERP HDHD3 ERBB2 TRPS1 SLC5A6
PHLDA1 SPTSSA SELENBP1 CCR7 LILRA4 SEL1L ALB ITGA6 YME1L1 PIGC R3HDM1 NLK DCK CEACAM1 GZMB NFATC3 ARID4B KIAA0232 SLC25A46 COL4A5 EFR3A PRG2 CRIP2 LUM TGFBR2
CDH2 SOX17 ARHGDIB KANK1 HLA-DPB1 FCER1A TACSTD2 CXCL14 TRIM37 NEDD4 CRYBG1 CD2AP STARD7 POSTN ACAA2 VTCN1 TXNDC9 PANK3 MAP3K4 HP TSPAN6 ALDH3A2 WT1 RFTN1 CTNNA2
LTF DHRS11 TIE1 PLCB1 TM7SF2 CD200 PDP1 FABP4 ACTN4 SERPING1 COL18A1 GPI DLD GNAS HBD A2M EPHX1 LY6D PTP4A1 SALL1 ESR1 SNX4 UGT2B17 CTSZ INS
SNTB1 KRT14 ASNS FMO2 KRAS EMCN TLK2 TIMP3 PSMG2 ITGBL1 KLK5 PRUNE1 CRABP2 SGCB KMT2B AQP1 HTR2B SP3 GPD1L CHI3L1 SMPDL3A FOLR1 PIK3CB PSMF1 CCN2
PNPLA6 PAK4 HOXB6 UQCRFS1 MPPED2 CA12 ATP6V0E2 SOSTDC1 FOXG1 IFITM1 APOLD1 PKM ARPC1A FGB PTMS PCP4 RNF43 PEX11B BBOX1 SLC7A1 FAM3C SPRED2 CNN3 MPZL2 HEBP2
LEF1 WDR7 SIRT3 TSPAN14 NDUFA10 NSMF CLDN3 NOX4 ZIC1 OLA1 ACSL5 DCBLD2 EMP1 PSME3 PFN2 NDUFV2 GASK1B FGF9 TGOLN2 CXCL11 CALD1 ELF5 FAP GYPC CX3CL1
ALAD PTGER3 SORT1 ATP5F1C MGP CD36 AKR1C3 SMC1A ADH1B PDGFD MAN2A1 IGFBP2 IFITM3 IFITM2 LAP3 VGLL4 PGGHG LAPTM4B TNFRSF21 PCK1 PEG10 GSN MT1X MKI67

Down-regulated or lower (245):
PSD3, CSGALNACT2, TYMP, SERPINB6, RETREG1, HSPB8, FOXF2, FST, ALOX5, MMP3, ACKR3, GREM1, ZC3H12A, ADGRG6, CTSS, FTH1, HTATIP2, LITAF, ZNF611, EIF1AY, CHIC2, MLF1, NELL2, HMGCS1, MMP9,
PELI1, OLFM1, KRT19, RET, NTRK2, NEFM, VNN1, PID1, ATP5MC2, OSBPL1A, COBL, NUDT9, HERC5, PBX3, GAL, HMGB2, CAPN2, PIK3IP1, KLF2, BSDC1, SAT1, FBXW12, LIMCH1, CXCL8, ZBTB10,
TNFAIP2, TAF1D, NSG1, SLC1A1, MYBPC1, CSGALNACT1, CHST15, ATF3, CD55, ARHGAP29, ZFPM2, FPR1, TTC17, OSER1, SOD2, ATP2B1, FSCN1, LAMC2, CIB1, P3H2, NOLC1, JAM3, DLK1, PEG3, SYNE1,
ZNF160, RAP1GAP, ADIRF, MDK, PCSK5, CXCL5, HMOX1, SGK1, ZNF721, CRK, CXCL1, ITPR3, NGRN, EIF5, NMRK1, PTPRK, CPM, GPX2, NID2, PRPS2, GDF15, PTGS2, RAB9A, USP9Y, PHKA1,
AGTR1, CYBA, TSPO, CDK6, IL6, KIAA0040, FRZB, DHRS2, GAS6, ANOS1, PIR, EEF1A2, CREB5, KCNS3, FADS1, PDE1A, RPS4Y1, AXL, GPX1, ABCC1, PPIF, BPHL, RRAS2, TPD52, ATP8B1,
RAPGEF5, HHEX, SYBU, PTPRN2, TOX3, HSPA6, TBX3, DEGS1, PDE10A, NQO2, NCF2, PAPSS2, WSB1, GLA, SCD5, FXYD6, SARAF, CSRP1, HSPH1, CXCL3, EIF5A, HLA-DOB, RAP1GAP2, TMEM100, ANXA6,
TNFAIP6, COL14A1, BCL6, DIP2A, AKAP12, ZNF652, HAL, INSIG1, DDX3Y, ZBTB20, APOC1, TMT1A, PXDN, CPE, PIP, PTP4A2, EXT1, CD40, IER5, CAV2, GULP1, ANXA10, IFI30, BMP6, MORC4,
MAGED2, GRK5, BIRC3, NKX3-1, SLCO3A1, LPAR1, ADCY9, ARMCX3, CLGN, MAOA, SNAI2, ACTG2, IRS2, HSD11B1, AHNAK, PRDX4, LAMB3, KLF4, CLEC7A, NAAA, TNFAIP3, TSPAN8, GCLM, CD99, CSTA,
COLEC11, SERPINB1, VPS28, SLC7A7, BMP2, MAGEA3, KAZN, KDM5D, CRELD2, CPS1, GSTM3, IFI6, LY86, GPX3, MT1M, DDIT3, RAB11FIP1, TBC1D31, MAGEA6, C7, IL6R, TNNT1, ROBO1, CD83, DCLK1,
OPHN1, SSPN, CHEK2, KIAA0930, DOCK9, OGFRL1, TBC1D9, TLE3, TKT, ABCC3, MSMO1, NPIPB3, ZW10, GAS1, STAR, TMEM63A, CEP57, PAN2, CFD, ADA2
